# RUNX1 (DataSet_01_23)

Organism: Homo sapiens
Source: KnockTF
Method: differential expression after knockdown or knockout of a transcription factor or cofactor; direction is not given

Most changed genes, in the source's order (500):
MECOM, ZNF165, HEPACAM2, MIX23, IL40, CRISP3, CD52, PLK2, PHLDB2, SLC16A2, PLAAT3, CYP2S1, TGFB1, ZNF669, RPL36A, HBZ, CLCA1, STK31, COL2A1, DNM1, ATP2A3, IGFBP2, SLPI, PRF1, TMCO1,
TLCD4, HEMGN, TC2N, TMEM45A, PAPSS2, EPSTI1, HOXB8, TIE1, KCTD11, B3GNT9, CPSF1, ANXA2P1, CAV1, H1-4, SCARNA17, MANSC1, S100A9, SERPING1, SH3PXD2B, APLP2, SLC16A9, HMBS, S100A2, H1-5, GPSM3,
GP1BA, ADAMTSL4, GRAMD1C, RAB37, PRR18, EGR1, GRIN2D, FAM124B, UCA1, SOX8, FAM43B, RNF149, PTPN6, TSPAN1, DIP2C, ZBED6, PDCL2, ITGB5, CMTM5, GLIS2, LCA5, ZNF580, PLD3, TMEM144, JAK3,
PON3, IFIT1, NPLOC4, ATP13A2, ARHGEF16, MIR646HG, ADAMTS14, SERPINH1, ATP6V0E2, SH3BGRL3, SLC25A22, ANGPTL6, ACOT4, AEBP1, NINL, SYNM, MALAT1, ZNF415, AP1AR, FNDC3A, PLOD1, SLC35B1, LRIG3, CD34, PC,
P4HB, LOC730101, ZSCAN16, HLA-C, AIM2, NEK4, NRP1, SELENOP, MXRA8, SPHK1, INA, ABHD15, MRPL1, MAP1S, GYPE, RPS6KA2, P2RX1, RNF182, LRRC34, HCK, CLEC11A, NYNRIN, GJA1, TMEM9B, IL7,
LRP5, MC4R, SVOPL, ZC3HAV1L, IRAK1BP1, LONRF2, C14orf132, NFKBID, EPCAM, MT1H, FXYD7, S100A3, CPEB2, MAP7D1, EGF, LRRC10B, EMID1, COL18A1, GLT8D2, MLF2, PGK1, TINAGL1, IL10RA, RASAL3, RASGRP4,
ENO2, ROR1, DCUN1D1, SCAI, WFDC1, RP2, SOD2, TRIM47, PIK3R1, STYK1, SPI1, DPY19L1P1, SLFN13, SLC2A10, SLC1A5, GP5, H2BC14, DYNLL2, ESAM, TMCO4, PRICKLE2, LAT2, MOV10, SUSD3, SUN3,
ALDH3A2, CAPN12, CST3, SPARC, KLC2, FILIP1L, MPL, ZNF124, PTGS1, MEG3, CYP3A5, LENG8, HBB, PPAT, MED15, TGFB1I1, ZNF702P, TMEM54, CLTRN, TSPYL6, RAB27A, AGT, VASN, PLVAP, KRT15,
STYX, UCMA, INPP5D, CROT, SELENON, SLCO2A1, BHMT2, MEP1B, WDR6, METTL27, FGL1, TREML2, PRIM2, TLR5, CMTM3, LOXL4, MT1F, AGPAT1, TCIRG1, ZYX, C3, DNAI3, GAS2L3, NRGN, PPEF1,
OTUD6B, NUCB1, AXL, EIF5A, IRX5, EID2B, GYPA, RASSF2, COL23A1, ACTN4, ARHGAP33, FCF1, ZC3H12D, TRHDE, HBD, MAP4K1, LY6E, GRINA, SANBR, TMEM214, CHRNG, GCH1, ZNF467, LIMD2, KRT14,
CDH10, COX6B2, TSC2, NEBL, TYROBP, FGF13, SERPINA3, CD81, PHLDA3, LINC02901, RTN1, RFESD, ODAD4, APP, LPAR2, KIF13A, MAOB, ANPEP, FLNA, PRSS2, ALDH3A1, TPSB2, ALDH8A1, ABCB10, SLC38A10,
PTOV1, TOX2, RUSF1, ZFP36L1, GK3, GIMAP6, BACE2, SLC31A2, PRAG1, ITGA5, MYO1F, TSPAN6, CALR, GPX3, FASN, VSIG10L, ECE1, OBSL1, SUGT1P3, TEAD4, LORICRIN, GNB2, PLOD3, IL4R, CAPRIN2,
RPS6KA1, STXBP1, IZUMO1, ADGRB2, LRRC7, MN1, RGS4, HDIP1, NR3C2, BTBD2, OSR1, NEXN, TSHZ3, RRAGA, ALDOC, VARS1, CD74, FXYD1, TMEM250, PRPF40B, NFKB1, HSPG2, GPAM, MMP2, BTC,
CETP, FGD6, NEUROD4, FOXF1, MAMLD1, MAP2, FKBP10, CTTNBP2, HNRNPL, SECTM1, UBASH3A, HIRA, MAZ, SACK1A, ASRGL1, CCL17, GTF2F2, MYO9B, CBS, XYLT2, CD19, CLSTN3, TMEM154, FCGRT, ABHD14B,
CD93, CHST14, ABR, NLRP7, DEFB129, ESCO1, VSIR, TUBAL3, GPR68, HCG11, CHST6, BCAR3, IGFBP7, RHOG, TSTD1, NRG4, HSH2D, HLA-B, FBXL16, RELT, MS4A4A, PCGF5, PFN2, GRN, PLA2G2D,
COL11A1, GALK1, MAP3K8, ESF1, P4HTM, TLR6, SEMA3B, PTGES, LRRC49, CD37, CYLC2, TFAP2C, TDG, MT2A, FITM1, FAM13A, ZNF672, PPP1R14C, PRSS50, SUSD5, LY6G5C, LOC340357, C1QTNF6, SLC25A47, BLZF1,
ZDHHC8BP, NME4, PIK3R6, FEV, LOC90246, TAAR3P, RAVER1, HSPBAP1, MASTL, NECTIN2, HLA-A, ITGAL, TPM1, ANKRD12, ALKBH8, EVI2B, TAF6, CCN1, ZNF800, GDF9, HECTD3, BIN1, PRAME, MUC6, PLEC,
NR0B1, NTRK1, H1-10, NAB2, SPMIP8, HAPLN3, CLDN5, TMEM273, LYSMD2, HCST, TMEM109, C5AR1, GNG8, SEMA4B, TIGIT, SNX10, DAG1, MRPL19, CYRIA, MTA2, CALHM3, LOC100288123, TNFAIP2, ITGA3, PLTP,
REDIC1, CYP46A1, NPB, H2BC4, NKG7, CLIC3, S100P, LIM2, HAUS3, SLC2A12, HLA-DRB6, SHC2, FAM163A, SERINC5, LOC100129935, SLC26A2, ARMC5, CCDC92, SCARA3, INPPL1, ZNF33B, UNC5B, FMNL1, ARHGAP6, FKBP8,
SUPT5H, SCAF1, POF1B, PGK2, CD27, CD248, GFOD1, SIT1, FAM193B, SF3A2, PRNT, PPM1H, PTGIR, CD48, CYTIP, HHIPL1, POLR3G, MINAR1, EDIL3, ITIH1, COL7A1, TTBK2, ABL2, LCOR, ZNF581
